Gene set: Megestrol_NCI-H596
Species: Homo sapiens
Database: Harmonizome dataset Tahoe Therapeutics Tahoe 100M Perturbation Atlas
Description: Megestrol perturbation in NCI-H596 cell line (Tahoe Therapeutics)
Set type: drug perturbation
Association: gene-drug perturbation associations by differential expression of gene following drug perturbation
Measurement: gene expression by RNA-seq

Increased expression (71):
- EGFR (epidermal growth factor receptor)
- ROBO2 (roundabout guidance receptor 2)
- IGF2 (insulin like growth factor 2)
- LRBA (LPS responsive beige-like anchor protein)
- SLTM (SAFB like transcription modulator)
- LPP (LIM domain containing preferred translocation partner in lipoma)
- MAP4K4 (mitogen-activated protein kinase kinase kinase kinase 4)
- DST (dystonin)
- SETD5 (SET domain containing 5)
- HSP90AA1 (heat shock protein 90 alpha family class A member 1)
- RPS12 (ribosomal protein S12)
- PDE10A (phosphodiesterase 10A)
- DSCAM (DS cell adhesion molecule)
- MT2A (metallothionein 2A)
- AKAP12 (A-kinase anchoring protein 12)
- CANX (calnexin)
- NKD1 (NKD inhibitor of Wnt signaling pathway 1)
- HMGA2 (high mobility group AT-hook 2)
- HIPK2 (homeodomain interacting protein kinase 2)
- ZNF638 (zinc finger protein 638)
- ATXN1 (ataxin 1)
- FMNL2 (formin like 2)
- MYO10 (myosin X)
- INHBA (inhibin subunit beta A)
- EPS8 (EGFR pathway substrate 8, signaling adaptor)
- MYO1E (myosin IE)
- PABPC1 (poly(A) binding protein cytoplasmic 1)
- RBPJ (recombination signal binding protein for immunoglobulin kappa J region)
- SPARC (secreted protein acidic and cysteine rich)
- KANSL1 (KAT8 regulatory NSL complex subunit 1)
- VCL (vinculin)
- MACF1 (microtubule actin crosslinking factor 1)
- KIF5B (kinesin family member 5B)
- PRRC2C (proline rich coiled-coil 2C)
- GLS2 (glutaminase 2)
- ZBTB20 (zinc finger and BTB domain containing 20)
- RASAL2 (RAS protein activator like 2)
- EHBP1 (EH domain binding protein 1)
- CRIM1 (cysteine rich transmembrane BMP regulator 1)
- KMT2C (lysine methyltransferase 2C)
- HSP90B1 (heat shock protein 90 beta family member 1)
- ATP13A3 (ATPase 13A3)
- TBC1D22A (TBC1 domain family member 22A)
- UBE2E2 (ubiquitin conjugating enzyme E2 E2)
- COL6A1 (collagen type VI alpha 1 chain)
- TRIO (trio Rho guanine nucleotide exchange factor)
- SBF2 (SET binding factor 2)
- IGF2BP2 (insulin like growth factor 2 mRNA binding protein 2)
- RNF213 (ring finger protein 213)
- ANKRD11 (ankyrin repeat domain 11)
- ELL2 (elongation factor for RNA polymerase II 2)
- CNKSR3 (CNKSR family member 3)
- PITPNC1 (phosphatidylinositol transfer protein cytoplasmic 1)
- GOLGA4 (golgin A4)
- PKM (pyruvate kinase M1/2)
- MMAB (metabolism of cobalamin associated B)
- ENO1 (enolase 1)
- RORA (RAR related orphan receptor A)
- RPS3 (ribosomal protein S3)
- AKAP13 (A-kinase anchoring protein 13)
- IGFBP3 (insulin like growth factor binding protein 3)
- TNRC6B (trinucleotide repeat containing adaptor 6B)
- EEF2 (eukaryotic translation elongation factor 2)
- RPL23 (ribosomal protein L23)
- PCCA (propionyl-CoA carboxylase subunit alpha)
- RUNX1 (RUNX family transcription factor 1)
- ACTG1 (actin gamma 1)
- DCBLD2 (discoidin, CUB and LCCL domain containing 2)
- EFNA5 (ephrin A5)
- TPT1 (tumor protein, translationally-controlled 1)
- CD44 (CD44 molecule (IN blood group))

Decreased expression (64):
- FN1 (fibronectin 1)
- GAPDH (glyceraldehyde-3-phosphate dehydrogenase)
- GPC6 (glypican 6)
- NDRG1 (N-myc downstream regulated 1)
- SERPINE1 (serpin family E member 1)
- HERC4 (HECT and RLD domain containing E3 ubiquitin protein ligase 4)
- IMMP2L (inner mitochondrial membrane peptidase subunit 2)
- PDE4D (phosphodiesterase 4D)
- ITGB1 (integrin subunit beta 1)
- PGK1 (phosphoglycerate kinase 1)
- IGFBP5 (insulin like growth factor binding protein 5)
- PTMA (prothymosin alpha)
- COL5A2 (collagen type V alpha 2 chain)
- PALM2AKAP2 (PALM2 and AKAP2 fusion)
- GBE1 (1,4-alpha-glucan branching enzyme 1)
- LDHA (lactate dehydrogenase A)
- NPAS2 (neuronal PAS domain protein 2)
- SLC38A2 (solute carrier family 38 member 2)
- RPS6 (ribosomal protein S6)
- RIGI (RNA sensor RIG-I)
- PLOD2 (procollagen-lysine,2-oxoglutarate 5-dioxygenase 2)
- CD55 (CD55 molecule (Cromer blood group))
- PRKCA (protein kinase C alpha)
- FLNB (filamin B)
- AGAP1 (ArfGAP with GTPase domain, ankyrin repeat and PH domain 1)
- RAP1B (RAP1B, member of RAS oncogene family)
- PARD3 (par-3 family cell polarity regulator)
- TAS2R14 (taste 2 receptor member 14)
- KMT2E (lysine methyltransferase 2E (inactive))
- MAML3 (mastermind like transcriptional coactivator 3)
- ADAMTS6 (ADAM metallopeptidase with thrombospondin type 1 motif 6)
- PDLIM5 (PDZ and LIM domain 5)
- ERO1A (endoplasmic reticulum oxidoreductase 1 alpha)
- BTAF1 (B-TFIID TATA-box binding protein associated factor 1)
- VIM (vimentin)
- RPLP1 (ribosomal protein lateral stalk subunit P1)
- MYCBP2 (MYC binding protein 2)
- HSP90AB1 (heat shock protein 90 alpha family class B member 1)
- TMSB10 (thymosin beta 10)
- HIVEP2 (HIVEP zinc finger 2)
- PTPRM (protein tyrosine phosphatase receptor type M)
- SEMA3A (semaphorin 3A)
- ATP2B1 (ATPase plasma membrane Ca2+ transporting 1)
- MAP4 (microtubule associated protein 4)
- ZSWIM6 (zinc finger SWIM-type containing 6)
- SPAG9 (sperm associated antigen 9)
- OGA (O-GlcNAcase)
- JMJD1C (jumonji domain containing 1C)
- MYOF (myoferlin)
- MKLN1 (muskelin 1)
- NAP1L1 (nucleosome assembly protein 1 like 1)
- ZFAND3 (zinc finger AN1-type containing 3)
- EXT1 (exostosin glycosyltransferase 1)
- FNDC3B (fibronectin type III domain containing 3B)
- ERRFI1 (ERBB receptor feedback inhibitor 1)
- LMO7 (LIM domain 7)
- ANO6 (anoctamin 6)
- NAMPT (nicotinamide phosphoribosyltransferase)
- MON2 (MON2 regulator of endosome-to-Golgi trafficking)
- JARID2 (jumonji and AT-rich interaction domain containing 2)
- ASPH (aspartate beta-hydroxylase)
- COL6A3 (collagen type VI alpha 3 chain)
- YWHAZ (tyrosine 3-monooxygenase/tryptophan 5-monooxygenase activation protein zeta)
- NALF1 (NALCN channel auxiliary factor 1)
